Set: Ligands Encoding Genes Enriched In Astrocytes PMID25186741
Species: Mus musculus
Database: Enrichr library HDSigDB Mouse 2021
Study: PMID:25186741
Set type: gene signatures collected for Huntington's disease research
Resource: https://www.hdinhd.org/

Genes (20):
Btbd17, Ccn1, Chrdl1, Clu, Cpe, Fjx1, Hapln1, Htra1, Igfbp2, Il18, Itih3, Lcat, Mfge8, Ncan, Pla2g3, Pla2g7, Scg3, Sparcl1, Timp3, Vegfa
